Gene set: Pexidartinib (hydrochloride)_HEC-1-A
Species: Homo sapiens
Database: Harmonizome dataset Tahoe Therapeutics Tahoe 100M Perturbation Atlas
Description: Pexidartinib (hydrochloride) perturbation in HEC-1-A cell line (Tahoe Therapeutics)
Set type: drug perturbation
Association: gene-drug perturbation associations by differential expression of gene following drug perturbation
Measurement: gene expression by RNA-seq

Increased expression (100):
- DCBLD2 (discoidin, CUB and LCCL domain containing 2)
- GBE1 (1,4-alpha-glucan branching enzyme 1)
- PRELID2 (PRELI domain containing 2)
- FLNA (filamin A)
- MYH9 (myosin heavy chain 9)
- ITGB8 (integrin subunit beta 8)
- NRIP1 (nuclear receptor interacting protein 1)
- ITPR3 (inositol 1,4,5-trisphosphate receptor type 3)
- MACROD2 (mono-ADP ribosylhydrolase 2)
- APP (amyloid beta precursor protein)
- WWOX (WW domain containing oxidoreductase)
- ZBTB20 (zinc finger and BTB domain containing 20)
- HELZ (helicase with zinc finger)
- ZNF292 (zinc finger protein 292)
- MATR3 (matrin 3)
- TBC1D5 (TBC1 domain family member 5)
- ANKRD36 (ankyrin repeat domain 36)
- PCLO (piccolo presynaptic cytomatrix protein)
- NFIB (nuclear factor I B)
- PTPN3 (protein tyrosine phosphatase non-receptor type 3)
- HLTF (helicase like transcription factor)
- NCKAP1 (NCK associated protein 1)
- ARHGEF12 (Rho guanine nucleotide exchange factor 12)
- SLTM (SAFB like transcription modulator)
- DHRS3 (dehydrogenase/reductase 3)
- RALGAPA2 (Ral GTPase activating protein catalytic subunit alpha 2)
- USP9X (ubiquitin specific peptidase 9 X-linked)
- SYNE2 (spectrin repeat containing nuclear envelope protein 2)
- NUP58 (nucleoporin 58)
- PAX8 (paired box 8)
- ANLN (anillin, actin binding protein)
- SINHCAF (SIN3-HDAC complex associated factor)
- ANK3 (ankyrin 3)
- YEATS2 (YEATS domain containing 2)
- CEP95 (centrosomal protein 95)
- BNIP3L (BCL2 interacting protein 3 like)
- WDFY3 (WD repeat and FYVE domain containing 3)
- KIAA1328 (KIAA1328)
- PHF3 (PHD finger protein 3)
- KAZN (kazrin, periplakin interacting protein)
- CREBRF (CREB3 regulatory factor)
- ATP13A3 (ATPase 13A3)
- EEF2 (eukaryotic translation elongation factor 2)
- DHX15 (DEAH-box helicase 15)
- AP3S1 (adaptor related protein complex 3 subunit sigma 1)
- STS (steroid sulfatase)
- SFPQ (splicing factor proline and glutamine rich)
- KDM6A (lysine demethylase 6A)
- BLTP1 (bridge-like lipid transfer protein family member 1)
- TOP2B (DNA topoisomerase II beta)
- AZIN1 (antizyme inhibitor 1)
- DYNC1H1 (dynein cytoplasmic 1 heavy chain 1)
- MACC1 (MET transcriptional regulator MACC1)
- CIP2A (cellular inhibitor of PP2A)
- ARID2 (AT-rich interaction domain 2)
- NBAS (NBAS subunit of NRZ tethering complex)
- LPP (LIM domain containing preferred translocation partner in lipoma)
- RPN1 (ribophorin I)
- ARFGEF1 (ARF guanine nucleotide exchange factor 1)
- NFE2L1 (NFE2 like bZIP transcription factor 1)
- MYEF2 (myelin expression factor 2)
- AFDN (afadin, adherens junction formation factor)
- NR1D2 (nuclear receptor subfamily 1 group D member 2)
- ANKRD36B (ankyrin repeat domain 36B)
- SP3 (Sp3 transcription factor)
- SEC14L1 (SEC14 like lipid binding 1)
- SMAD3 (SMAD family member 3)
- SBF2 (SET binding factor 2)
- TNRC6A (trinucleotide repeat containing adaptor 6A)
- SUMF1 (sulfatase modifying factor 1)
- HSP90AB1 (heat shock protein 90 alpha family class B member 1)
- TWF1 (twinfilin actin binding protein 1)
- FAT1 (FAT atypical cadherin 1)
- KIAA1958 (KIAA1958)
- AXL (AXL receptor tyrosine kinase)
- RPS2 (ribosomal protein S2)
- TMED2 (transmembrane p24 trafficking protein 2)
- PARD3B (par-3 family cell polarity regulator beta)
- CAND1 (cullin associated and neddylation dissociated 1)
- FTH1 (ferritin heavy chain 1)
- ANXA3 (annexin A3)
- SREK1 (splicing regulatory glutamic acid and lysine rich protein 1)
- BIRC3 (baculoviral IAP repeat containing 3)
- SPRED1 (sprouty related EVH1 domain containing 1)
- PCNX1 (pecanex 1)
- TBL1XR1 (TBL1X/Y related 1)
- ICAM1 (intercellular adhesion molecule 1)
- ADGRG6 (adhesion G protein-coupled receptor G6)
- TNFRSF10B (TNF receptor superfamily member 10b)
- SERINC1 (serine incorporator 1)
- SLC35F5 (solute carrier family 35 member F5)
- MAP3K1 (mitogen-activated protein kinase kinase kinase 1)
- KPNA5 (karyopherin subunit alpha 5)
- TXNRD1 (thioredoxin reductase 1)
- ARRDC3 (arrestin domain containing 3)
- SET (SET nuclear proto-oncogene)
- PCM1 (pericentriolar material 1)
- CAMTA1 (calmodulin binding transcription activator 1)
- WNK1 (WNK lysine deficient protein kinase 1)
- ZNF608 (zinc finger protein 608)

Decreased expression (100):
GAPDH, TMSB10, MT2A, PTMA, AHNAK, RPS6, RPL35A, FTL, TPT1, HSPA5, PKM, RPL31, NDRG1, RPS8, TPM4, HSP90B1, RPL19, IGFBP3, RPL23, S100A10, EIF1, ACTG1, RPS19, ENO1, HMGA2,
UBE2E2, LRRFIP1, RPS29, ANXA2, KRT7, RPS11, ANKRD11, RPS27A, RPL7A, RPL34, RPL37A, GNB1, RPLP2, CD44, RPL9, RPS14, RPL12, RPLP1, RPS24, S100A6, RPL28, MAP4, RPS25, RPS13, LAMB3,
RPL5, POTEF, RPL38, ALCAM, RPS23, SH3KBP1, RPS16, SIPA1L3, RPS10, TAF15, LAMA4, RPS15, RPL32, CCND1, SETD5, AKAP12, NUCKS1, ITGA6, NUFIP2, VDAC1, HERC4, RPL15, RPL11, UPP1, HMGA1,
HNRNPH1, P4HB, RPL35, RPL8, H1-0, ZNF609, RHOA, RPS17, DLC1, TBC1D8, TPI1, HMGB1, RPS3, RPS21, KRT19, IARS1, NSD2, AGAP1, SVIL, PMEPA1, AFF1, WSB1, RPS27, MTHFD1L, GARS1
